desoxycortone-5357
Homo sapiens, Enrichr library Old CMAP

Set type: genes differentially expressed after treatment with a drug or compound
Resource: http://www.broadinstitute.org/cmap/

Up-regulated or higher (100):
ABHD2 ACO2 ALK ANP32A-IT1 ARC ATAT1 BAX BAZ1B BCL7A BLTP3B CASP10 CCPG1 CD1A CD1E CEP152 DCTN1 DLC1 DLX4 DMTN DUSP4 E2F4 ELF4 ETS2 EXOC7 EXTL3
F5 FUT4 GIT1 GIT2 GSDMB H1-5 H2AC16 H2AC4 H2BC17 HDAC7 HFE HMOX1 HTR4 IL12RB1 ITGA3 ITPKB KAZALD1 KCNF1 KCNK10 KDM5A LAMA3 LAMC2 LIN7A LOC100128640 LOC171220
LRCH4 LYST LZTS3 MAFF MIA2 MLH3 MLLT10 MOCS1 MRPL41 MTERF4 MZT2B NFIC NHERF2 NKX3-2 OLFML2A OPRPN OSGIN1 PCGF2 PIP5K1A PKNOX2 PLA2G6 PLPPR2 RASAL1 RIMS1 RIN1
RNF126P1 RNPEPL1 RPL13P5 SCN1B SEMA3F SFXN3 SGCG SIVA1 SMARCA4 SMARCC2 SOCS1 SPTLC2 STC1 TBC1D22A TFAP4 TMT1A TP53I11 TTLL3 TTLL5 TYMS VIPR2 VWA1 WAS WWP2 ZFP64

Down-regulated or lower (100):
- TRMT1L (tRNA methyltransferase 1L)
- ZNF212 (zinc finger protein 212)
- CEP72 (centrosomal protein 72)
- AIDA (axin interactor, dorsalization associated)
- MGA (MAX dimerization protein MGA)
- ARFGAP3 (ARF GTPase activating protein 3)
- NR1H3 (nuclear receptor subfamily 1 group H member 3)
- MAPKBP1 (mitogen-activated protein kinase binding protein 1)
- KIFAP3 (kinesin associated protein 3)
- CASD1 (CAS1 domain sialic acid O acetyltransferase 1)
- SPANXC (SPANX family member C)
- GMCL1 (germ cell-less 1, spermatogenesis associated)
- TMEM38B (transmembrane protein 38B)
- DPF2 (double PHD fingers 2)
- SFT2D2 (SFT2 domain containing 2)
- GMPPA (GDP-mannose pyrophosphorylase A)
- EXOC5 (exocyst complex component 5)
- ISG15 (ISG15 ubiquitin like modifier)
- PLD3 (phospholipase D family member 3)
- JUNB (JunB proto-oncogene, AP-1 transcription factor subunit)
- CCS (copper chaperone for superoxide dismutase)
- LHPP (phospholysine phosphohistidine inorganic pyrophosphate phosphatase)
- ID1 (inhibitor of DNA binding 1)
- NDE1 (nudE neurodevelopment protein 1)
- PLCG2 (phospholipase C gamma 2)
- METTL2B (methyltransferase 2B, tRNA N3-cytidine)
- THNSL1 (threonine synthase like 1)
- PDLIM2 (PDZ and LIM domain 2)
- MPI (mannose phosphate isomerase)
- ABCB7 (ATP binding cassette subfamily B member 7)
- TMOD3 (tropomodulin 3)
- H2AC18 (H2A clustered histone 18)
- ZNF266 (zinc finger protein 266)
- SLC2A10 (solute carrier family 2 member 10)
- GTF2H3 (general transcription factor IIH subunit 3)
- DDX6 (DEAD-box helicase 6)
- CHCHD3 (coiled-coil-helix-coiled-coil-helix domain containing 3)
- TMEM39B (transmembrane protein 39B)
- RSL24D1 (ribosomal L24 domain containing 1)
- CLUHP3 (CLUH pseudogene 3)
- PNRC1 (proline rich nuclear receptor coactivator 1)
- ZNF140 (zinc finger protein 140)
- MECR (mitochondrial trans-2-enoyl-CoA reductase)
- TRIM5 (tripartite motif containing 5)
- PROS1 (protein S)
- PCSK7 (proprotein convertase subtilisin/kexin type 7)
- GNPDA1 (glucosamine-6-phosphate deaminase 1)
- IRF3 (interferon regulatory factor 3)
- PTK6 (protein tyrosine kinase 6)
- CDC73 (cell division cycle 73)
- MUM1
- GTF2H2B (general transcription factor IIH subunit 2B (pseudogene))
- MAFG (MAF bZIP transcription factor G)
- KCTD15 (potassium channel tetramerization domain containing 15)
- PSPC1 (paraspeckle component 1)
- DENND1B (DENN domain containing 1B)
- KCTD20 (potassium channel tetramerization domain containing 20)
- PMP22 (peripheral myelin protein 22)
- GAN (gigaxonin)
- ALDH1A3 (aldehyde dehydrogenase 1 family member A3)
- RASSF1 (Ras association domain family member 1)
- MACO1 (macoilin 1)
- CLN6 (CLN6 transmembrane ER protein)
- ICE2 (interactor of little elongation complex ELL subunit 2)
- ADGRA3 (adhesion G protein-coupled receptor A3)
- SMNDC1 (survival motor neuron domain containing 1)
- PLEKHO1 (pleckstrin homology domain containing O1)
- TUBA3C (tubulin alpha 3c)
- COQ4 (coenzyme Q4)
- TAF15 (TATA-box binding protein associated factor 15)
- LRIG1 (leucine rich repeats and immunoglobulin like domains 1)
- EHHADH (enoyl-CoA hydratase and 3-hydroxyacyl CoA dehydrogenase)
- ASPHD1 (aspartate beta-hydroxylase domain containing 1)
- EYA2 (EYA transcriptional coactivator and phosphatase 2)
- MELK (maternal embryonic leucine zipper kinase)
- FRAT2 (FRAT regulator of Wnt signaling pathway 2)
- ACYP1 (acylphosphatase 1)
- RBM41 (RNA binding motif protein 41)
- RNF113A (ring finger protein 113A)
- KRABD4 (KRAB domain containing 4)
- CENPT (centromere protein T)
- BTF3P12 (basic transcription factor 3 pseudogene 12)
- ANKRD40 (ankyrin repeat domain 40)
- FAM114A1 (family with sequence similarity 114 member A1)
- MINDY1 (MINDY lysine 48 deubiquitinase 1)
- OGFRL1 (opioid growth factor receptor like 1)
- RIC8B (RIC8 guanine nucleotide exchange factor B)
- COMMD10 (COMM domain containing 10)
- L2HGDH (L-2-hydroxyglutarate dehydrogenase)
- TM7SF3 (transmembrane 7 superfamily member 3)
- TPST2 (tyrosylprotein sulfotransferase 2)
- THOP1 (thimet oligopeptidase 1)
- SLC25A28 (solute carrier family 25 member 28)
- SLBP (stem-loop histone mRNA binding protein)
- ODR4 (odr-4 GPCR localization factor homolog)
- CCNJ (cyclin J)
- UGGT1 (UDP-glucose glycoprotein glucosyltransferase 1)
- EDC3 (enhancer of mRNA decapping 3)
- ZNF23 (zinc finger protein 23)
- NPM3 (nucleophosmin/nucleoplasmin 3)
